CPC006 SW948 6H-7b-cis-10.0
Homo sapiens, Enrichr library LINCS L1000 Chem Pert

Set type: genes differentially expressed after treatment with a drug or compound
Resource: https://clue.io/

Up-regulated or higher (87):
POLD4, HLTF, IFNGR1, ASCC1, PMM2, CDH15, ABCA1, ISOC1, ZNF586, CEP97, MELK, AMT, C6orf62, CHN2, CFH, INHBE, CCND2, MYO1F, ERGIC3, CASKIN2, CRBN, GAS2, ITSN2, TMEM258, ARL2BP,
CDV3, REEP5, CD84, B3GALT1, RITA1, DPM2, ANKRD12, GJB3, BATF, CAT, ASRGL1, CDHR1, AKAP8L, UTP14A, AKAP9, ALDOB, HLF, DAPK2, CLN3, CD81, EP300, FN1, DSG2, PROS1, HEMK1,
ODR4, APEH, DICER1, ERG, ACTL6B, KIF5C, DNAI2, CAPZA2, CCL25, ATP6V1E1, RETREG2, ITGA2, C11ORF48, RNF34, XK, HSPG2, AMZ2, PTK2B, LOXL1, IL12A, AHCYL2, INVS, HSP90B1, PIP4K2C, LYRM1,
MBNL2, BNC2, MPP3, PGRMC1, DMAC2L, SYNGR3, ASB4, GABRP, P4HA2, PHGDH, DMAC2, ERLIN1

Down-regulated or lower (73):
- ACHE (acetylcholinesterase (Yt blood group))
- ADM (adrenomedullin)
- AKAP13 (A-kinase anchoring protein 13)
- AKR1C1 (aldo-keto reductase family 1 member C1)
- AKT1 (AKT serine/threonine kinase 1)
- ALX3 (ALX homeobox 3)
- APBB2 (amyloid beta precursor protein binding family B member 2)
- ARID5B (AT-rich interaction domain 5B)
- ASPH (aspartate beta-hydroxylase)
- BCL7A (BAF chromatin remodeling complex subunit BCL7A)
- BHLHE40 (basic helix-loop-helix family member e40)
- BMP1 (bone morphogenetic protein 1)
- BZW1 (basic leucine zipper and W2 domains 1)
- CAMK2A (calcium/calmodulin dependent protein kinase II alpha)
- CAPNS1 (calpain small subunit 1)
- CCN2 (cellular communication network factor 2)
- CD164 (CD164 molecule)
- CD44 (CD44 molecule (IN blood group))
- CDC14B (cell division cycle 14B)
- CDKN2D (cyclin dependent kinase inhibitor 2D)
- CEP164 (centrosomal protein 164)
- CNDP2 (carnosine dipeptidase 2)
- COBLL1 (cordon-bleu WH2 repeat protein like 1)
- COL1A1 (collagen type I alpha 1 chain)
- COPB2 (coat protein complex I subunit beta 2)
- COPS7B (COP9 signalosome subunit 7B)
- COPS8 (COP9 signalosome subunit 8)
- CRYZ (crystallin zeta)
- CWH43 (cell wall biogenesis 43 C-terminal homolog)
- CYP3A43 (cytochrome P450 family 3 subfamily A member 43)
- DCAF8 (DDB1 and CUL4 associated factor 8)
- DICER1 (dicer 1, ribonuclease III)
- DLK1 (delta like non-canonical Notch ligand 1)
- EDA2R (ectodysplasin A2 receptor)
- EED (embryonic ectoderm development)
- ENPP1 (ectonucleotide pyrophosphatase/phosphodiesterase 1)
- ERVMER34-1 (endogenous retrovirus group MER34 member 1, envelope)
- ETF1 (eukaryotic translation termination factor 1)
- EXTL1 (exostosin like glycosyltransferase 1)
- GNS (glucosamine (N-acetyl)-6-sulfatase)
- HLA-DRA (major histocompatibility complex, class II, DR alpha)
- HSPA1A (heat shock protein family A (Hsp70) member 1A)
- IQGAP1 (IQ motif containing GTPase activating protein 1)
- KCNQ3 (potassium voltage-gated channel subfamily Q member 3)
- KIAA0319L (KIAA0319 like)
- KIF14 (kinesin family member 14)
- LINC01565 (long independently transcribed non-coding RNA 1565)
- LMX1B (LIM homeobox transcription factor 1 beta)
- LPGAT1 (lysophosphatidylglycerol acyltransferase 1)
- LSM14A (LSM14A mRNA processing body assembly factor)
- MAP1LC3B (microtubule associated protein 1 light chain 3 beta)
- NPEPL1 (aminopeptidase like 1)
- NPR1 (natriuretic peptide receptor 1)
- NQO2 (N-ribosyldihydronicotinamide:quinone dehydrogenase 2)
- NRAS (NRAS proto-oncogene, GTPase)
- PHKB (phosphorylase kinase regulatory subunit beta)
- PRDM2 (PR/SET domain 2)
- RBCK1 (RANBP2-type and C3HC4-type zinc finger containing 1)
- REEP4 (receptor accessory protein 4)
- RPA1 (replication protein A1)
- RUVBL1 (RuvB like AAA ATPase 1)
- RXYLT1 (ribitol xylosyltransferase 1)
- SKIC2 (SKI2 subunit of superkiller complex)
- SLC75A1 (solute carrier family 75 member 1)
- SOD2 (superoxide dismutase 2)
- SPAG7 (sperm associated antigen 7)
- SPINK2 (serine peptidase inhibitor Kazal type 2)
- STAT3 (signal transducer and activator of transcription 3)
- TLE1 (TLE family member 1, transcriptional corepressor)
- TMEM230 (transmembrane protein 230)
- XBP1 (X-box binding protein 1)
- YRDC (yrdC N6-threonylcarbamoyltransferase domain containing)
- YWHAE (tyrosine 3-monooxygenase/tryptophan 5-monooxygenase activation protein epsilon)
